Organism: Homo sapiens
Source: Harmonizome dataset LINCS L1000 CMAP Signatures of Differentially Expressed Genes for Small Molecules
Set type: small molecule perturbation
Association: gene-small molecule associations by differential expression of gene following small molecule perturbation
Measurement: gene expression by L1000 assay

Increased expression (129):
CXCL2, GEM, MYH11, ZFP36L2, LAMC2, GSTM3, CYTH1, ADH1B, BAD, NR2F1, TACSTD2, TFAP2A, MIR22HG, INSM1, ID4, KCTD12, OLFM1, CD24, FABP4, KYNU, EMP1, IL6, IGF2BP3, TOB1, GLUL,
TUFT1, EIF5A, ABCA8, ARHGAP29, TBX3, G0S2, SFRP1, C7, SOX9, DEPP1, ID1, HDGFL3, CPM, KCNK1, NTRK2, ADIPOQ, THBS1, ACKR3, BHLHE41, LAMP5, RDX, ZNF331, MT1X, SAT1, CHIT1,
SFRP4, KLF5, MGP, BEX4, DKK1, EZR, TXNIP, GPRC5A, RGS2, BMP2, ADIRF, ELN, 1060P11.3, PTGER4, TCIM, SEMA3C, JAG1, NPC1, CPE, FOSB, JUND, TMSB15A, IER3, PTHLH, IL7R,
RGS5, BTG2, LARP6, MX1, GNAS, NFKBIA, MTMR9, F11R, PLIN1, PTGS2, JCHAIN, SOD2, PMEPA1, MT1E, MT1F, IGFBP7, KRT5, ARID4B, STX1A, RNF167, FHL1, CCL19, AQP1, BIRC3, SLCO3A1,
DST, IGFBP5, ATF3, SPARCL1, HSPB8, TSC22D3, PMAIP1, FGFR2, AMIGO2, COL14A1, SDC4, FRZB, GCLC, PEG10, SQLE, FEZ1, MT1G, SRC, MMP7, CD9, KRT14, SPINK1, CCL20, AKAP8L, IFI27,
PRNP, CHST15, ERBB4, AREG

Decreased expression (62):
- ZMAT3 (zinc finger matrin-type 3)
- IMPA2 (inositol monophosphatase 2)
- AKR7A2 (aldo-keto reductase family 7 member A2)
- TGFBI (transforming growth factor beta induced)
- PSMA3 (proteasome 20S subunit alpha 3)
- CDH3 (cadherin 3)
- GSS (glutathione synthetase)
- MFAP3L (microfibril associated protein 3 like)
- SERPINB3 (serpin family B member 3)
- HSPA8 (heat shock protein family A (Hsp70) member 8)
- QPRT (quinolinate phosphoribosyltransferase)
- SORD (sorbitol dehydrogenase)
- PSMB8 (proteasome 20S subunit beta 8)
- VGLL4 (vestigial like family member 4)
- SHMT2 (serine hydroxymethyltransferase 2)
- PRSS23 (serine protease 23)
- HAL (histidine ammonia-lyase)
- ATP6V1D (ATPase H+ transporting V1 subunit D)
- OXTR (oxytocin receptor)
- CD99 (CD99 molecule (Xg blood group))
- PIK3R1 (phosphoinositide-3-kinase regulatory subunit 1)
- MRPL19 (mitochondrial ribosomal protein L19)
- TMEM109 (transmembrane protein 109)
- PARP2 (poly(ADP-ribose) polymerase 2)
- SNX10 (sorting nexin 10)
- OXA1L (OXA1L mitochondrial inner membrane insertase)
- BCHE (butyrylcholinesterase)
- PLEKHB1 (pleckstrin homology domain containing B1)
- APEX1 (apurinic/apyrimidinic endodeoxyribonuclease 1)
- PLK1 (polo like kinase 1)
- ENDOD1 (endonuclease domain containing 1)
- IGHM (immunoglobulin heavy constant mu)
- GLRX (glutaredoxin)
- SCAND1 (SCAN domain containing 1)
- COL11A1 (collagen type XI alpha 1 chain)
- WT1 (WT1 transcription factor)
- TXNL4B (thioredoxin like 4B)
- EPN2 (epsin 2)
- ADGRG6 (adhesion G protein-coupled receptor G6)
- TUBB (tubulin beta class I)
- FABP7 (fatty acid binding protein 7)
- GDI2 (GDP dissociation inhibitor 2)
- ANPEP (alanyl aminopeptidase, membrane)
- KDELR2 (KDEL endoplasmic reticulum protein retention receptor 2)
- ICMT (isoprenylcysteine carboxyl methyltransferase)
- GRB14 (growth factor receptor bound protein 14)
- ME1 (malic enzyme 1)
- TCN1 (transcobalamin 1)
- TYMS (thymidylate synthetase)
- PRAME (PRAME nuclear receptor transcriptional regulator)
- CD81 (CD81 molecule)
- NREP (neuronal regeneration related protein)
- SPATS2L (spermatogenesis associated serine rich 2 like)
- CTSB (cathepsin B)
- CST6 (cystatin E/M)
- ALCAM (activated leukocyte cell adhesion molecule)
- GRN (granulin precursor)
- PTER (phosphotriesterase related)
- METTL3 (methyltransferase 3, N6-adenosine-methyltransferase complex catalytic subunit)
- PDZK1 (PDZ domain containing 1)
- PROS1 (protein S)
- GRIA2 (glutamate ionotropic receptor AMPA type subunit 2)

Gene list: BRD-K04853698_-666_SNUC4_6.0_h_10.0_um
